Organism: Homo sapiens
Source: Enrichr library RNAseq Automatic GEO Signatures Human
Set type: genes differentially expressed between conditions of a GEO RNA-seq study

Up-regulated or higher (250):
ABHD17A, ADAMTS1, ADAT3, ADGRL1, AEBP2, AFF1, AMH, ANKRD10, ANXA1, ARF6, ASB11, ASPH, ASPM, ATF3, ATF7IP, ATG2A, ATP8B3, B4GALNT4, BLTP1, BMI1, BMP2K, BRIP1, BTBD2, BTG3, BTNL9,
C2orf69, C3orf62, C6orf62, CARNMT1, CCDC14, CCDC88A, CCNA2, CCND1, CCNI, CCNL1, CDC14B, CDC50A, CDK6, CDKN1A, CDS1, CEBPD, CENPE, CENPF, CEP135, CEP44, CEP78, CEP97, CHIC1, CNNM1, CREB5,
CSNK1G2, DCAF6, DENND6A, DLX1, DLX2, DNAJB14, DNAJB4, DOT1L, DUSP8, EEF2, ELK4, EYA1, FAM241A, FBXW2, FBXW7, FEM1B, FLRT3, FOXC1, FRS2, FSD1L, GAB1, GAMT, GAS2L3, GEN1, GLO1,
GPATCH2L, GPSM1, GPSM2, GXYLT1, H2AC19, HAUS2, HCN2, HECTD2, HOXA3, HOXA5, HOXA9, HOXC4, HP1BP3, HSD17B11, IFRD1, IKBIP, JMY, JPH1, JUN, JUND, KDM4B, KIF15, KIF20B, KLF6, KLHL24,
KNL1, KRAS, KRTAP19-1, LILRB1, LMNB2, LONP1, LOX, MAF, MAFB, MANEA, MAP3K2, MBD3, MDFIC, MDM2, MELTF, MGAT2, MKNK2, MRPL41, MSH4, MSL2, MUM1, MXD1, MYBL1, MYH15, MYSM1,
NAA30, NABP1, NDRG1, NECAB1, NEIL3, NELL2, NFIC, NHLRC2, NKX2-5, NR1D2, NUFIP2, ODF2L, OTUD4, OTULINL, PABPC1, PANK3, PCDH10, PCMTD1, PCMTD2, PGRMC2, PHLDA3, PLA2G12A, PLAG1, PLK2, PNPLA6,
POLR3G, POLRMT, PPAN-P2RY11, PTAR1, PTBP3, PTP4A1, PTPRS, PURB, RAP2B, RAVER1, RC3H1, REXO1, RHOB, RNF126, RORA, RORB, RP11-6L6.2, RP6-24A23.6, RPS15, SAV1, SCLT1, SELENOP, SEMA3C, SF3A2, SIX4,
SKA2, SLC25A36, SLC26A7, SLC6A15, SLC7A11, SMC4, SMC5, SNAI2, SNCA, SNHG32, SPCS3, SPRY1, STIMATE-MUSTN1, STK11, TBL1XR1, TCF24, TCF3, TENM1, TMEM168, TMEM259, TMEM263, TMEM64, TNFRSF10D, TNNT1, TNXB,
TONSL, TOR1AIP2, TP53INP1, TRIM59, TSC22D2, TXNIP, UBA6, UBALD2, VIM, WDR17, WHRN, YIPF4, ZBTB10, ZBTB11, ZBTB21, ZBTB6, ZBTB7A, ZDHHC17, ZFAND5, ZFP36L2, ZGRF1, ZMAT3, ZNF107, ZNF121, ZNF136,
ZNF266, ZNF274, ZNF354A, ZNF358, ZNF367, ZNF37A, ZNF404, ZNF426, ZNF431, ZNF503, ZNF529, ZNF559, ZNF562, ZNF566, ZNF605, ZNF654, ZNF680, ZNF703, ZNF721, ZNF772, ZNF791, ZNF83, ZNF84, ZNF891, ZSCAN18

Down-regulated or lower (250):
ABCA3, ACAT2, ACO1, ADD2, ADSL, AIFM1, AKAP12, AKR1B1, ALDH2, ALDOA, AMER1, ANAPC15, APEH, APEX2, APLP2, AR, ARAF, ARF3, ARL2, ARMCX6, ASRGL1, ATP6V0E2, ATP7B, BANF1, BCAP31,
BEX1, BMPER, BRMS1, CA2, CA8, CABLES1, CABYR, CAPN1, CCDC86, CD2BP2, CD99, CDH2, CDIPT, CDON, CFDP1, CFL1, CHDH, CHMP1A, CIAPIN1, CLUHP3, CNDP2, COA4, COL4A6, COMMD3-BMI1, COQ9,
CORO7, COX4I1, CSTF2, CTD-3138B18.4, CTPS2, DACH1, DAG1, DBNDD1, DCTPP1, DDB1, DHFRP1, DLC1, DLG3, DMKN, DNAJC6, DPP3, DPYSL3, EARS2, EBP, EIF1AXP1, ELK1, EZR, FADS1, FAM234A, FAT3,
FBN1, FBXO10, FEN1, FLNA, FLNC, FLT1, FMC1-LUC7L2, FOXRED1, FREM2, FUBP1, G6PD, GBA2, GINS2, GLB1L2, GNL3L, GOT2, GPI, GPRASP2, GPT2, GRHPR, GSPT2, GTF3C1, GYG2, H3P6, HAUS7,
HDAC6, HIRIP3, HMBS, HMOX2, HSD17B10, HYOU1, IGFBP2, INO80B-WBP1, INO80E, ISYNA1, ITGB1P1, JPT2, KANK1, KIF1A, KNOP1, LAMA3, LAS1L, LCP1, LITAF, LONRF2, LRP2, LYPD1, MAGEA2B, MAGEB2, MAGED1,
MAGED2, MANF, MAP7D2, MAPK3, MDK, MED12, MID2, MIPEP, MPHOSPH8, MRPL28, MRPL49, MSN, MSRB1, MTA2, MXRA7, NAA40, NDUFB10, NID1, NOMO1, NOMO2, NOMO3, NONO, NUP210, NUP93, OGDH,
OTUB1, OTUD5, OXCT1, PAG1, PARP4, PBDC1, PC, PDHA1, PES1, PGAP4, PGK1, PHKA1, PJA1, PKM, PLIN2, PNMA8A, POLA1, POLA2, POLR2F, POLR2G, POLR3E, PPIB, PPP1CA, PQBP1, PRPF19,
PRSS23, PXDN, QDPR, RAB1B, RAP1GAP2, RASL10B, RBM10, RBM3, RNF40, RP11-1035H13.3, RP11-343C2.11, RP11-449H3.3, RP11-598P20.5, RP11-673C5.1, RP5-1022E24.6, RPS6KA2, RTKN, S100A11, SACS, SAP18, SEPTIN6, SERPINH1, SF3B3, SIGMAR1, SLAIN1,
SLC16A2, SLC25A5, SLC2A3P1, SMARCA1, SMC1A, SMS, SNRNP25, SNX12, SPARC, SPTB, SPTBN2, SRCAP, SRP9P1, STIP1, STOML2, STUB1, SYK, SYTL5, TAF1, TCEAL4, TCF25, TCTA, TERF2, TFCP2, TIMM17B,
TMEM208, TPM1, TRAP1, TRIM56, TRMT2B, TSR2, TUBB2B, TUFM, UBA1, UBXN1, UCP2, UNC13B, UNC5B, UNC5C, UNCX, USB1, USP11, USP28, UXT, WDR59, XPO6, ZMYM3, ZNF462, ZNF48, ZNF629

Gene list: Rna Expression Nsun6 Knockout GSE155203 1
Study: GSE155203
